Gene list: Adoprazine
Species: Homo sapiens
Database: Enrichr library LINCS L1000 Chem Pert Consensus Sigs
Set type: genes differentially expressed after treatment with a drug or compound
Resource: https://maayanlab.cloud/sigcom-lincs/#/Download

Up-regulated or higher (247):
ACSL1, ADAMDEC1, ADARB1, ADGRE5, ADGRL2, ADIPOQ, AGR2, AKR7A2, ALDH1B1, ALOX5AP, AMDHD2, AMIGO2, AMMECR1, ANKRD10, ANKRD27, ANP32E, ANXA3, ART3, ASPN, AURKB, AZU1, BCL2A1, BGN, BICC1, BMI1,
BST2, BTBD3, C7, CASP3, CCL5, CCND2, CCNJL, CCR1, CCR2, CD40, CDA, CHAC1, CHGB, CILP, CITED2, CLC, COL10A1, COL4A3, COL5A1, COL8A1, CREB1, CTNNAL1, CUX1, CX3CR1, CXCL5,
CXCL6, CXCL9, CYCS, CYP27B1, DACT1, DEFA4, DKC1, DLD, DNAJA3, DPP4, DPYSL3, DSE, DSP, DUSP6, EEF1A2, EFR3A, ELANE, EREG, FASTKD3, FEN1, FLNA, FNBP1, FSD1, G0S2, GABRE,
GALNT6, GAPDH, GAS1, GLS, GNA11, GNG11, GNLY, GNPTAB, GOLGA8A, GOLT1B, GSTT1, GTPBP8, GULP1, HACD1, HBD, HBE1, HEG1, HNRNPR, HOXC6, ICE1, IER2, IFI44L, IFRD2, IGFBP2, IKZF1,
IL32, IRAK1, IRF8, ITK, KCTD12, KRT8, L1CAM, LAMA2, LAMB1, LAMP5, LEPR, LGR4, LIMCH1, LMNB2, LPIN1, LRRC17, LSM1, LUM, LY96, MAGEA12, MAGEA3, MAGEA4, MAGEA6, MARCKS, MAST2,
MCM2, MCM4, MCM6, MDFIC, MEIS1, MFAP5, MGAT2, MICAL2, MMP7, MPPED2, MRPL20, MRPS12, MTUS1, MX2, MYBL1, MYBL2, MYH10, NFATC3, NKG7, NOP56, NOTCH2, NOTCH2NLA, NOX4, NR2F1, NR2F2,
NR3C1, NREP, NRIP1, NUAK1, NUCLEOLIN, OGT, ORC1, PCLAF, PCNA, PDE4A, PDGFD, PDGFRL, PDLIM2, PEG10, PFAS, PHACTR2, PIK3CD, PLAC8, PLBD1, PLCB4, PLIN1, PLS3, PLXNC1, POLG2, POLR2I,
POLR2L, POP5, POSTN, POU2AF1, PRG2, PRKAR2B, PRKD3, PRPF4, PRR15L, PRTN3, PTGER2, PUS7, PVALB, RAN, RASSF2, RECK, RFTN1, RGS16, RNASE2, RNASE3, RRAS2, S100A12, SAMSN1, SERPINE2, SGCE,
SLC17A6, SLC43A3, SLC4A8, SLCO3A1, SNCA, SNRPB, SNRPB2, SNX5, SRSF1, SST, ST6GALNAC2, ST6GALNAC5, STAT1, STIMATE, STUB1, SUCLG2, TBC1D4, TES, TFF1, TGFB1, THAP11, THBS2, THOC7, TIMM22, TLE2,
TLR4, TMEM230, TMEM70, TMPRSS3, TOP2B, TPI1, TRIB3, TSPAN4, TSPAN8, TSPYL5, TUBB4B, TYMS, UNG, USP7, VOPP1, VPS72, VTCN1, WASHC5, WT1, XPO7, ZNF146, ZNF587

Down-regulated or lower (246):
ABLIM1 ACAN ACOT13 ACSL5 ADD3 ADGRG2 ADIRF ADM AGTR1 AKR1C1 AKR1C3 ALCAM ALDH5A1 ALOX5 AMACR ANO1 ANO3 ANXA1 APOLD1 AQP1 AQP3 ARAP2 AREG ARPP19 ASAP2
ATF3 AVPI1 AZGP1 BAALC BBX BPHL BTK C1QL1 CA12 CA2 CALML4 CAP2 CAV1 CBR3 CD34 CD93 CD99 CDC14B CDCP1 CDS1 CES1 CHMP6 CHN1 CHRDL1 CIAO3
CLDND1 CLEC3B CNPY3 COBL COCH COG7 COXFA4L2 CSRP2 CXCL2 CXCL3 CXCL8 CYB5A DAXX DDAH2 DDIT3 DDIT4 DEFB1 DUSP5 DYRK3 ECI2 EFCAB11 EFNA1 ELMO1 ELOVL5 EMP1
EMP2 ENPP2 ENPP4 EPCAM EPHB6 EYA1 EZR F13A1 F2RL1 FAM107A FAR2 FASN FCGRT FEM1C FGF13 FOLR2 GADD45A GEM GJA1 GLIPR1 GNAQ GPM6B GPR88 GPRC5A GPX2
GRAMD1C GRB7 GUCY1A1 HGD HLA-DRA HMGA1 HMGCS2 HSD11B1 HSPA2 ICA1 ID4 IGFBP6 IPO13 IRF6 ISG20 ITM2C ITPR1 KIAA0040 KLF6 KLF9 KLK10 KLK6 KRT5 KRT6A KRT6B
KYNU LAMP3 LDB2 LRP4 MAFF MAGED2 MAOA MAST4 MCTP1 MDK MEA1 MME MYO1B MYO5C NEBL NELL2 NR1H2 NRIP3 NT5E NTRK2 NUDT9 NUPR1 OFD1 OSER1 PAK1
PDE4B PDLIM1 PEA15 PENK PER1 PEX19 PHLPP1 PI3 PIK3IP1 PIR PLEK2 PLPP3 PLPPR1 PPP1R15A PRAME PRKACB PSD3 PTN RAB13 RAPGEF5 RELB RGCC RGS2 RHOB RHOC
RPL39L RPS4Y1 RTN1 S100A2 S100A7 S100A9 SAT1 SAV1 SCGB1D2 SCGB2A2 SCUBE2 SDC1 SELENOP SERINC3 SERINC5 SERPINA1 SERPINA3 SERPINB6 SERPINF1 SERPINI1 SERTAD2 SGCB SH3BGR SH3YL1 SHTN1
SLC1A1 SLC25A6 SLC27A3 SLPI SNX13 SORBS1 SORBS2 SPARCL1 SPINT2 SRC STAP2 STEAP1 SUN2 SYBU TBC1D15 TDO2 TEX10 TGFBI TJP2 TMEM100 TMSB15A TMT1A TNFAIP3 TP63 TPD52L1
TPSAB1 TPSB2 TPST2 TRAPPC3 TRH TRIM29 TRPV2 TSC22D1 TSC22D3 TSPAN7 TUT7 UCHL1 UFD1 UGDH VEGFA WBP2 WIF1 YPEL1 YPEL5 ZNF165 ZNF395
